Set: Genes Up-Regulated In Inferior Olive Of 12 Week Old Atxn1[154Q/2Q] Vs WT GSE122099
Species: Mus musculus
Database: Enrichr library HDSigDB Mouse 2021
Study: GSE122099
Set type: gene signatures collected for Huntington's disease research
Resource: https://www.hdinhd.org/

Genes (117):
- Abca1 (ATP-binding cassette, sub-family A member 1)
- Acy3 (aminoacylase 3)
- Adgrg1 (adhesion G protein-coupled receptor G1)
- Adgrl2 (adhesion G protein-coupled receptor L2)
- Aff4 (AF4/FMR2 family, member 4)
- Akap12 (A kinase anchor protein 12)
- Aldh1l2 (aldehyde dehydrogenase 1 family, member L2)
- Anxa5 (annexin A5)
- Armcx1 (armadillo repeat containing, X-linked 1)
- Atxn1 (ataxin 1)
- B2m (beta-2 microglobulin)
- Bbx (bobby sox HMG box containing)
- Bcas1 (brain enriched myelin associated protein 1)
- Bst2 (bone marrow stromal cell antigen 2)
- Cd200 (CD200 molecule)
- Chdh (choline dehydrogenase)
- Cntnap1 (contactin associated protein-like 1)
- Cox7a1 (cytochrome c oxidase subunit 7A1)
- Ctss (cathepsin S)
- Cxcl14 (C-X-C motif chemokine ligand 14)
- Ddx60 (DExD/H box helicase 60)
- Dgkk (diacylglycerol kinase kappa)
- Dock9 (dedicator of cytokinesis 9)
- Dusp3 (dual specificity phosphatase 3 (vaccinia virus phosphatase VH1-related))
- Eif2ak2 (eukaryotic translation initiation factor 2-alpha kinase 2)
- Elovl2 (ELOVL fatty acid elongase 2)
- Eps8l1 (EPS8 signaling adaptor L1)
- Erap1 (endoplasmic reticulum aminopeptidase 1)
- Etv1 (ets variant 1)
- Etv4 (ets variant 4)
- Ewsr1 (Ewing sarcoma breakpoint region 1)
- Fkbp1a (FK506 binding protein 1a)
- Fus (fused in sarcoma)
- Gbp11 (guanylate binding protein 11)
- Gbp2b (guanylate binding protein 2b)
- Gbp7 (guanylate binding protein 7)
- Gins2 (GINS complex subunit 2)
- Gpr179 (G protein-coupled receptor 179)
- Gprasp1 (G protein-coupled receptor associated sorting protein 1)
- Gprasp2 (G protein-coupled receptor associated sorting protein 2)
- Gtf2a1 (general transcription factor II A, 1)
- Hdx (highly divergent homeobox)
- Herc6 (hect domain and RLD 6)
- Hivep2 (human immunodeficiency virus type I enhancer binding protein 2)
- Hr (Hr, lysine demethylase and nuclear receptor corepressor)
- Hsp90aa1 (heat shock protein 90, alpha (cytosolic), class A member 1)
- Ifi44 (interferon-induced protein 44)
- Ifih1 (interferon induced with helicase C domain 1)
- Ifit1bl1 (interferon induced protein with tetratricpeptide repeats 1B like 1)
- Ifit2 (interferon-induced protein with tetratricopeptide repeats 2)
- Ifit3 (interferon-induced protein with tetratricopeptide repeats 3)
- Ifitm2 (interferon induced transmembrane protein 2)
- Inka2 (inka box actin regulator 2)
- Ints6l (integrator complex subunit 6 like)
- Irf7 (interferon regulatory factor 7)
- Irf9 (interferon regulatory factor 9)
- Isg15 (ISG15 ubiquitin-like modifier)
- Itgav (integrin alpha V)
- Itpr2 (inositol 1,4,5-triphosphate receptor 2)
- Jam2 (junction adhesion molecule 2)
- Lgals9 (lectin, galactose binding, soluble 9)
- Ly6e (lymphocyte antigen 6 family member E)
- Med13 (mediator complex subunit 13)
- Mx2 (MX dynamin-like GTPase 2)
- Ncoa2 (nuclear receptor coactivator 2)
- Nfat5 (nuclear factor of activated T cells 5)
- Oas2 (2'-5' oligoadenylate synthetase 2)
- Otud7b (OTU domain containing 7B)
- Oxsr1 (oxidative-stress responsive 1)
- Pafah1b3 (platelet-activating factor acetylhydrolase, isoform 1b, subunit 3)
- Parp12 (poly (ADP-ribose) polymerase family, member 12)
- Parp14 (poly (ADP-ribose) polymerase family, member 14)
- Pcdh15 (protocadherin 15)
- Pcdh17 (protocadherin 17)
- Pde1a (phosphodiesterase 1A, calmodulin-dependent)
- Peg3 (paternally expressed 3)
- Polr2a (polymerase (RNA) II (DNA directed) polypeptide A)
- Prob1 (proline rich basic protein 1)
- Psat1 (phosphoserine aminotransferase 1)
- Ptprj (protein tyrosine phosphatase receptor type J)
- Rab31 (RAB31, member RAS oncogene family)
- Rbm28 (RNA binding motif protein 28)
- Resp18 (regulated endocrine-specific protein 18)
- Rnf213 (ring finger protein 213)
- Rsad2 (radical S-adenosyl methionine domain containing 2)
- Rtp4 (receptor transporter protein 4)
- Scn2a (sodium channel, voltage-gated, type II, alpha)
- Scn2b (sodium channel, voltage-gated, type II, beta)
- Septin2 (septin 2)
- Setd7 (SET domain containing (lysine methyltransferase) 7)
- Sgtb (small glutamine-rich tetratricopeptide repeat (TPR)-containing, beta)
- Slc12a6 (solute carrier family 12, member 6)
- Sp100 (nuclear antigen Sp100)
- Sptbn1 (spectrin beta, non-erythrocytic 1)
- St8sia3 (ST8 alpha-N-acetyl-neuraminide alpha-2,8-sialyltransferase 3)
- Stat1 (signal transducer and activator of transcription 1)
- Stat2 (signal transducer and activator of transcription 2)
- Stip1 (stress-induced phosphoprotein 1)
- Tcerg1 (transcription elongation regulator 1 (CA150))
- Tenm3 (teneurin transmembrane protein 3)
- Tet2 (tet methylcytosine dioxygenase 2)
- Tgfb3 (transforming growth factor, beta 3)
- Thsd7a (thrombospondin, type I, domain containing 7A)
- Tmc3 (transmembrane channel-like gene family 3)
- Tmem132d (transmembrane protein 132D)
- Tmem255a (transmembrane protein 255A)
- Tmprss5 (transmembrane protease, serine 5 (spinesin))
- Traf3 (TNF receptor-associated factor 3)
- Trak2 (trafficking protein, kinesin binding 2)
- Trim25 (tripartite motif-containing 25)
- Trim56 (tripartite motif-containing 56)
- Trmt2b (TRM2 tRNA methyltransferase 2B)
- Unc13a (unc-13 homolog A)
- Usp18 (ubiquitin specific peptidase 18)
- Xaf1 (XIAP associated factor 1)
- Xdh (xanthine dehydrogenase)
- Zkscan2 (zinc finger with KRAB and SCAN domains 2)
